Genetic-To-Epigenetic Therapy Pancreatic Cancer GSE97215 1
Homo sapiens, Enrichr library RNAseq Automatic GEO Signatures Human

Study: GSE97215
Set type: genes differentially expressed between conditions of a GEO RNA-seq study

Up-regulated or higher (250):
DCTN3, LIMS4, EEF1AKMT2, KCNH3, UBE2T, LY6K, RAB9A, CCDC87, FSD1, CH17-264B6.4, PDRG1, PTTG1, PLPPR3, MYL9, SPDYE2B, SH3GL1P3, RNF8, COXFA4L3, JUNB, CA8, KLHL35, RUMY4, DUSP5, TEX264, CLEC2B,
CLDN11, TMEM59L, PCSK1N, AC006011.4, LAG3, GPR150, MISFA, TUBA5P, PAIP2, SMOX, MSX2, NECAB1, TSPAN6, AZU1, RAB13, RTN2, AMZ2P1, SHC2, RABAC1, CLDN4, RP11-468E2.1, F11R, KNSTRN, RNF5, LTB,
N4BP2L1, HTRA4, TBC1D10A, TATDN1, ZNF165, FOXO6, TMEM86B, MARCKS, TEN1, PIMREG, KTI12, STAG3L2, SELENOK, H2BC12L, DBI, GP1BB, RGS14, PIM2, H4C8, FBXL9P, IL32, SDHAF4, LRRN4CL, NICN1, FUZ,
TNFSF12, TIMM17B, RIPPLY2, HLA-F, WNT4, HOXC9, RP11-435I10.4, ABHD16B, BTG1, NPIPB9, GABARAPL2, MAD2L1BP, TXNDC12, UNC50, CXCL8, RP11-234B24.6, PIH1D2, HES4, CENPA, EID2B, PRRX2, NUPR1, EIF3FP3, LGALS7B, NECTIN2,
NUF2, PIF1, CCNB2, CLMB, MDH1, BORCS7, SPC25, RFESD, CHMP4C, AC004076.7, TFB2M, CKLF, C1GALT1C1L, PSMB8, ESPNL, IFI44, RP9P, EPCAM, RNASE10, LGALS4, IRF9, SMKR1, SHISA4, ARL9, PTRH1,
LRRC26, PSRC1, MRFAP1L1, CCDC74A, PTGER1, H2BC4, TBC1D7, OIP5, RHOC, ZFYVE21, NPIPA3, ACOT8, RPS2P46, CKMT1A, MED7, CENPT, EMC9, H2AC25, PCDHB19P, DERL3, CDKN2C, BCL2L12, SNRPG, TOM1, RNF166,
ZNF684, DNAJC25-GNG10, NTPCR, ZMYND10, GLDN, GJA9, KLHDC8B, IFITM3, PDLIM2, FAM47E-STBD1, COL17A1, C12orf43, FCRLB, NUDCD2, SLC31A2, SWI5, CTD-2369P2.12, H2BC11, CFAP70, TFF3, PCOLCE, FAM24B, RPL9P29, RBP1, ZNF775,
PMP22, CEBPZOS, CCDC77, H2AX, NUTM2B, KBTBD3, CDRT4, AC004381.6, ZACN, EIF2S2P4, MOB4, NDC80, KHDRBS3, AKIRIN2, H2AC6, ALKBH7, DNAAF3, GABRD, TMEM35B, HLA-C, FABP5P7, IFI6, HMGB3, RP11-169K16.8, TCEAL3,
ZBTB22, HMGN3, GPX3, DRC10, TROAP, PHOSPHO2, CLDN7, ZNF669, EVI2B, TESMIN, H4C9, H2BC21, ARL14, MAD2L2, ACADS, REEP2, ISCA2, CDCA3, DEPDC1B, USP6, HSPB6, GCA, TMEM120A, TMEM220, ZNF101,
CTD-3074O7.11, CDKN3, ATP23, EGR1, HMX2, KRT7, DPH3, TIPE1, ASRGL1, HMG20B, IAH1, MDFI, HSD11B1L, AURKA, CXCR5, UBALD2, MAGEH1, CYP27A1, RNF103-CHMP3, ABHD8, CCNB1, SCNM1, IGSF8, FAM216A, CST3

Down-regulated or lower (250):
ABCA7 AC074141.3 AC112229.1 ACACA ADAM11 ADAMTSL3 ADCY5 ADGRB1 AKAP11 ANKFY1 ANKHD1-EIF4EBP3 AP000350.10 APC ARID3B ASH1L ASIC1 ATAD2B ATAD5 ATP2B3 ATP2B4 ATP7A ATRX B4GALNT2 BAZ2B BDP1
BEND3 BEND3P3 BICRAL BIRC6 BLTP3A BMPR2 BPTF BRAF BSN CA12 CACNA2D2 CACNB4 CD226 CDC42BPA CDC6 CDK6 CDON CENPF CEP290 CEP350 CFAP57 CHD9 CICP14 CKLF-CMTM1 CLASP2
CLCN5 COL12A1 COL1A1 COL5A1 CPD CPLANE1 CTC-429P9.4 CTC-487M23.8 DENND1B DGKE DHX57 DICER1 DIP2B DMTF1 DNAH5 DOCK10 DOCK7 DOCK9 DOP1A DPY19L2P1 DPY19L3 DSC2 DSP EFR3B EGFR
ERCC6L2 FAT1 FEM1B FERMT1 FGFR3 FIGN FOXO3B FRK FSIP2 GCGR GCN1 GIGYF2 GNAQ GOLGA6L5P GP1BA GPATCH11 GPR75 GPRIN3 GPSM1 GRIN2A GUSBP9 HEATR5A HEG1 HELLS HTATSF1P2
IGF2R IQCH ITGB8 ITPR2 JMY KAT6A KCTD12 KLHL13 LCOR LILRA6 LMBRD2 LNPEP LONP2 LRP1 LRP4 LTBP2 LTN1 LYST MAB21L3 MAP1A MAP3K1 MAP3K2 MIDEAS MMRN2 MTR
MXRA5 MYO10 MYO5A MYO9A NBEA NBPF26 NCOA6 NFAT5 NFATC2 NFIA NFIB NFIC NIN NKTR NPIPB6 NRDE2 NSD3 NXPH2 PALS1 PARP4 PBRM1 PCDHGB1 PCNT PELI1 PFN1P2
PGM5P2 PHC3 PHIP PLCE1 POLQ POMK PPARA PPARGC1B PRKCA PRR14L PRR5-ARHGAP8 PSMC1P1 PTPN14 PTPRM RAB11FIP1 RABEP1 RAG1 RALGAPB RANBP6 RBMS3 RGPD3 RGPD6 RIF1 RP11-126O22.8 RP11-126O22.9
RP11-228M15.1 RP11-381E24.1 RP11-453E17.3 RP11-484L7.2 RP11-529K1.3 RP11-566K11.2 RP11-611O2.3 RP11-73M18.2 RTTN SASH1 SEC31B SESTD1 SETD2 SHISAL1 SLC26A11 SLC26A2 SLFN12L SLFNL1 SNTB2 SNX30 SORL1 SPTLC3 SRBD1 SRCAP ST3GAL1
STARD9 STIMATE-MUSTN1 SYNM TANC2 TANGO6 TBC1D10C TBC1D3B TBC1D9 TCAF1 TENT5A TET2 TET3 THSD4 TIAM2 TLN2 TMOD2 TP53TG3C TPPP TRIM2 TRIP11 TTC3 TUT7 UBE2Q2P2 UHMK1 UNC13B
USF3 USP24 USP34 USP9X UTP20 UTRN VPS13C VWA8 WDFY3 WDR17 XDH ZBTB1 ZBTB47 ZDHHC11 ZFX ZNF292 ZNF345 ZNF41 ZNF445 ZNF507 ZNF623 ZNF624 ZNF91 ZSCAN12P1 ZZEF1
